Organism: Homo sapiens
Source: Enrichr library LINCS L1000 Chem Pert
Set type: genes differentially expressed after treatment with a drug or compound
Resource: https://clue.io/

Up-regulated or higher (178):
PIGF, ITGA2B, IGHD, COPS7B, MSX1, BCL6, P2RY2, KRT19P2, NPM1, ASAP2, COLQ, SHTN1, PRKCI, TFCP2, L1CAM, ATP6V0A1, MEIS3P1, ZKSCAN4, KCNJ3, IFNGR1, KCNA3, HUNK, PPFIBP2, WWOX, ZNF148,
BBIP1, DMWD, LIMCH1, ITPK1, DCAF11, IL12A, ERG, PRDM9, NOS2, FERMT2, HACL2, NEU2, NRTN, PTMA, RETSAT, KCNMA1, DTNA, WFDC8, COCH, BEX4, COX7C, NRXN2, PRPSAP2, MAB21L1, HAVCR1,
INPP5D, TAPBPL, PPIA, NR4A1, CLCNKB, TGM2, LMO4, LOX, TAF1D, NUDT18, NOX1, EHD2, KERA, PLCE1, DYNC1LI2, PRCP, NRP2, TRAM2, LOC145678, PDE4DIP, BAG3, QKI, BIRC3, SEC63, RBM42,
IL17RC, KCNJ12, NPAS2, CYP51A1, SLC14A2, TCP10L3, WSB1, PRAMEF11, LY75, PKLR, IFI44L, LDLRAP1, CYP1A2, TM4SF1, ARHGAP19, TAF6, KRT5, NPY, CCDC59, KRT16, KIF22, IFNW1, BRD3OS, ARHGAP22, NPEPL1,
NR4A2, APAF1, APOBEC3A, HSPA1L, SNU13, RREB1, SPICE1, RPA1, EID1, TCF12, NOX4, LOC100507619, GJB3, ITIH4, PRDM2, RTN3, ULK2, ATOSB, PARD3, REEP4, SYTL2, OSBPL7, TM9SF1, HSPG2, DGKE,
NRSN2, HUS1, SIGLEC8, PAX8, YRDC, PRAMEF12, DNAAF11, INO80B, PSMA2, DDX27, PSG3, NR4A3, PRDM4, WSB2, PLXNB2, PATJ, WNT7A, PAX4, NRP1, PRDX4, RERE, OGT, SYNRG, DTX2, KIF15,
PRR14, MAP4K1, AHCYL2, CPA2, EIF3A, KDM4A, NPHP4, CALD1, MARS1, TBXA2R, MRFAP1L1, CALU, LOXL2, NRXN3, ITPR1, UBAP2L, NPTN, CYP2W1, TAOK2, C11orf71, PRDM5, TCF3, EPS15, CALCRL, GRK6,
LOC100508797, IFT81, NSUN6

Down-regulated or lower (192):
ABCA5, ABCA6, ABCF1, ABCG4, ABHD2, ACACB, ACAD10, ACAT1, ADAM10, ADAMTS2, ADCY10, ADCY2, ADRA1A, AFM, AGBL2, AHNAK, AIM2, AKAP1, AKR1C1, ALPK3, ALX3, AMACR, AMDHD2, AMT, AMZ2,
ANKRD36BP2, ANXA11, AP1M2, APBB2, APEH, APOBR, APOC1, APOO, APRT, AQP1, ARHGAP25, ARHGAP28, ARIH2, ARL3, ARPC2, ASXL2, ATG3, ATP6V1D, ATPAF2, ATXN7L1, AURKA, BATF, BBS4, BGN, BHLHE40,
BICD2, BMP7, BNIP3L, BTC, BTG1, C1GALT1, C2, C8A, CA12, CACNB1, CALM1, CALML5, CASP3, CAT, CCL18, CCL19, CCL5, CCN2, CCND3, CCT8, CD59, CD84, CD86, CDC25B, CDC42BPA,
CDKN2A, CDON, CDV3, CENPM, CEP83, CES3, CFLAR, CHD9, CHIC2, CHMP6, CNOT4, COG7, COL10A1, COL11A2, COPB2, COPS7A, COQ8B, CPNE6, CREB3L1, CRNN, CRYGC, DAXX, DCC, DEPDC5, DHRS2,
DNAI2, DNAJB4, DNALI1, DNASE1L1, DOC2B, DSG2, DUSP3, DYNC2LI1, E2F4, EBAG9, EDA, EED, EIF2B2, EIF2B3, EIF4E2, EIF4EBP2, ELF5, ELP5, EPHB1, EPX, ESRRA, ESS2, ETFA, ETS2, EVA1B,
EXOC3, EXOC7, EXTL3, FAM149B1, FBXO11, FBXO46, FGF20, FGFR2, FOXA2, FUBP3, GALNT2, GFI1B, GLI2, GNPDA1, GRIN2C, HAGH, HBS1L, HCG4, HCN2, HDGFL3, HEBP1, HEG1, HIKESHI, HLA-B, HLTF,
IFNA2, IQGAP1, JMJD6, KAT6A, KIF14, KLHL21, LINC00574, LINC01558, LYRM1, MAPKAPK2, MAPKAPK5-AS1, METRN, MYL9, NIPSNAP1, OARD1, OXCT1, PLS1, PRR7, PSMD2, PSME2, QTMAN, RAI14, RBM6, RECK, RHOV,
S100A13, SCP2, SESN1, SH3BP5, SLC25A14, STAT5B, SYNGR3, TBP, TCERG1, TFDP1, TIMP2, TMCO1, VGLL4, YJU2, ZNF586, ZNF862, ZNF91

Gene set: CPC014 PC3 24H-ei-156-10.0
